# ELF3

Organism: Homo sapiens
Source: Harmonizome dataset CM4AI KOLF21J CRISPRi Gene Perturbation Atlas
Set type: gene perturbation
Association: gene-gene perturbation associations by differential expression of gene A following perturbation of gene B
Measurement: gene expression by RNA-seq

E74-like factor 3 (ets domain transcription factor, epithelial-specific ).  (NCBI Entrez Gene Database, 1999)

Increased expression (229):
TBX20, MAGEA2, SSTR1, C8orf48, DSG3, FAM90A1, XCL1, ADH1A, PBOV1, PRELP, TMEM176A, PPBP, GPR6, GPR75, NAPSA, SERPINA10, IGFL2, CD1D, PRICKLE4, CABP4, SHCBP1L, MYOM2, KCNRG, C2orf78, OIT3,
NMUR1, NMUR2, HES2, SPAG6, OR5AS1, DHRS9, IL2RA, PSCA, UMODL1, NOTUM, C3orf22, C9orf152, NLRP10, LRRC10B, LCN12, HNF1B, RGPD4, MNX1, FAM153A, CALHM4, STX11, FOXN4, IQCF3, ASB5, FCMR,
CNGA3, ACE2, GDF9, VN1R2, CLDN16, C2orf72, TEX13C, NFILZ, CHCT1, TAFA3, SLC66A1, G6PC1, STING1, SEPTIN14, LRRC72, FGFBP1, FMR1NB, CD79A, AXDND1, MAP1LC3C, PTPRH, GGT5, SLC35D3, CAPN14, TMEM229A,
OR11A1, PGC, MIA, STARD6, SAMD15, PGA4, RGS21, MS4A13, PRR4, PLCB3, SLC9A2, OR2A1, ASCL5, KRTAP5-11, ONECUT3, CTSS, IDI2, EHF, KLHL6, CALML6, C9orf57, TCAP, AKNAD1, SH2D1A, CARNS1,
SLITRK6, CSF1R, PCDHGA7, CERS3, CCL25, CCL24, TEX12, FNDC1, EXTL1, FSHR, KRT3, FGR, RBM24, MORN5, CCL17, PCDHGB4, SPAG11B, SLITRK1, PKDREJ, C4BPA, PTPN7, TGM6, XCR1, ZNF679, MEST,
WFDC6, ANGPTL7, SLC18A1, SRD5A2, GALNTL5, TBX15, CFB, NPY2R, LAMB4, ROM1, NYX, LDLRAD1, FUT3, FGF10, APOL6, PLA2G2A, CALHM1, CASQ1, IL25, ASAH2, SLC23A1, SYCE3, NPIPA6, RPS10, ATG4D,
TMEM167B, PPP1R3B, NRIP1, INF2, EIF1B, CDK8, S100A11, ANKIB1, CEP85, ERLEC1, PAXBP1, COL16A1, IL12A, DDT, SMARCA1, MYO1F, DCAF16, SERGEF, COL8A2, BSN, SLC30A9, PRPF19, PRRG3, CD74, CELF3,
TTC29, SALL4, CRLF3, NECAB3, RGS10, ARMCX1, CFAP61, LENG9, CCDC68, SERPINB4, FCGBP, MPL, MEP1B, AP1S3, SMAD3, TSC22D3, SNX15, RALYL, SLC25A24, POM121, TSTD1, YME1L1, RIPOR3, SLC51A, COPS9,
RDH14, NSUN3, GANC, ZNF862, MAP4K1, ATAD2, FOXM1, TRAF2, ZNF101, FAM135A, LZTR1, TPGS2, PIEZO1, EFNA4, ODAD4, ZFYVE26, BECN1, INTS13, RPL12, CNNM3, FGD6, RHBG, ZNG1B, FAM204A, EFNA5,
ENO4, FAM3A, TST, STMP1

Decreased expression (109):
- EGFL6 (EGF like domain multiple 6)
- RABEPK (Rab9 effector protein with kelch motifs)
- IDUA (alpha-L-iduronidase)
- IFIT1 (interferon induced protein with tetratricopeptide repeats 1)
- GPER1 (G protein-coupled estrogen receptor 1)
- FCSK (fucose kinase)
- CBARP (CACN subunit beta associated regulatory protein)
- OGFOD2 (2-oxoglutarate and iron dependent oxygenase domain containing 2)
- CSRP1 (cysteine and glycine rich protein 1)
- MAGEL2 (MAGE family member L2)
- EIF5 (eukaryotic translation initiation factor 5)
- AHSP (alpha hemoglobin stabilizing protein)
- ABCC9 (ATP binding cassette subfamily C member 9)
- EPO (erythropoietin)
- OR2A7 (olfactory receptor family 2 subfamily A member 7)
- NAT16 (N-acetyltransferase 16 (putative))
- ZNF365 (zinc finger protein 365)
- CARD18 (caspase recruitment domain family member 18)
- NPIPA8 (nuclear pore complex interacting protein family member A8)
- LYNX1 (Ly6/neurotoxin 1)
- CCNB3 (cyclin B3)
- EVPL (envoplakin)
- STEAP4 (STEAP4 metalloreductase)
- FGF4 (fibroblast growth factor 4)
- IRX4 (iroquois homeobox 4)
- RAI2 (retinoic acid induced 2)
- SERPINA11 (serpin family A member 11)
- C10orf67 (chromosome 10 open reading frame 67)
- TSPAN16 (tetraspanin 16)
- OR56A1 (olfactory receptor family 56 subfamily A member 1)
- LCNL1 (lipocalin like 1)
- ZNF441 (zinc finger protein 441)
- PRTN3 (proteinase 3)
- LINC02798 (long independently transcribed non-coding RNA 2798)
- MOG (myelin oligodendrocyte glycoprotein)
- PANK4 (pantothenate kinase 4 (inactive))
- ELFN2 (extracellular leucine rich repeat and fibronectin type III domain containing 2)
- HDDC3 (HD domain containing 3)
- NOTCH2NLA (notch 2 N-terminal like A)
- CMKLR2 (chemerin chemokine-like receptor 2)
- GPR37L1 (G protein-coupled receptor 37 like 1)
- FBXL22 (F-box and leucine rich repeat protein 22)
- IMPG2 (interphotoreceptor matrix proteoglycan 2)
- COL17A1 (collagen type XVII alpha 1 chain)
- TMEM132D (transmembrane protein 132D)
- VCX3A (variable charge X-linked 3A)
- MAPK12 (mitogen-activated protein kinase 12)
- ZNF865 (zinc finger protein 865)
- RNF19B (ring finger protein 19B)
- MYOZ3 (myozenin 3)
- HLA-DQB1 (major histocompatibility complex, class II, DQ beta 1)
- NR1D1 (nuclear receptor subfamily 1 group D member 1)
- SLC22A1 (solute carrier family 22 member 1)
- TARBP1 (tRNA guanosine 2 -O-methyltransferase TARBP1)
- SNAPC4 (small nuclear RNA activating complex polypeptide 4)
- SLCO2A1 (solute carrier organic anion transporter family member 2A1)
- STPG2 (sperm tail PG-rich repeat containing 2)
- ITGA1 (integrin subunit alpha 1)
- RDX (radixin)
- GOLM2 (golgi membrane protein 2)
- NETO2 (neuropilin and tolloid like 2)
- OGG1 (8-oxoguanine DNA glycosylase)
- CHRDL1 (chordin like 1)
- ORAI1 (ORAI calcium release-activated calcium modulator 1)
- ZNF821 (zinc finger protein 821)
- CLBA1 (clathrin binding box of aftiphilin containing 1)
- LRRK1 (leucine rich repeat kinase 1)
- POLR3G (RNA polymerase III subunit G)
- COA7 (cytochrome c oxidase assembly factor 7)
- PSMG2 (proteasome assembly chaperone 2)
- EPS8L2 (EPS8 signaling adaptor L2)
- CKAP2 (cytoskeleton associated protein 2)
- PI4KB (phosphatidylinositol 4-kinase beta)
- ZNF582 (zinc finger protein 582)
- TEX11 (testis expressed 11)
- IFI27L2 (interferon alpha inducible protein 27 like 2)
- TLK1 (tousled like kinase 1)
- ABCA10 (ATP binding cassette subfamily A member 10)
- ATXN7L2 (ataxin 7 like 2)
- SNX19 (sorting nexin 19)
- CHRNA7 (cholinergic receptor nicotinic alpha 7 subunit)
- COIL (coilin)
- LRBA (LPS responsive beige-like anchor protein)
- RBIS (ribosomal biogenesis factor)
- MRTFB (myocardin related transcription factor B)
- SPOPL (speckle type BTB/POZ protein like)
- KIAA2012 (KIAA2012)
- FAM86B2 (family with sequence similarity 86 member B2)
- ABAT (4-aminobutyrate aminotransferase)
- VPS33A (VPS33A core subunit of CORVET and HOPS complexes)
- APOBEC3F (apolipoprotein B mRNA editing enzyme catalytic subunit 3F)
- ARID3A (AT-rich interaction domain 3A)
- PSMB2 (proteasome 20S subunit beta 2)
- ACTR1A (actin related protein 1A)
- WDR17 (WD repeat domain 17)
- ST8SIA2 (ST8 alpha-N-acetyl-neuraminide alpha-2,8-sialyltransferase 2)
- PTK2 (protein tyrosine kinase 2)
- CCDC8 (coiled-coil domain containing 8 subunit of 3M complex)
- FAH (fumarylacetoacetate hydrolase)
- ACTN4 (actinin alpha 4)
- IL17C (interleukin 17C)
- EIF2D (eukaryotic translation initiation factor 2D)
- CRYBG1 (crystallin beta-gamma domain containing 1)
- SLC16A12 (solute carrier family 16 member 12)
- CALCOCO1 (calcium binding and coiled-coil domain 1)
- DPH2 (diphthamide biosynthesis 2)
- PSMD5 (proteasome 26S subunit, non-ATPase 5)
- THRA (thyroid hormone receptor alpha)
- MMP9 (matrix metallopeptidase 9)
